Gene list: TSPAN14
Species: Homo sapiens
Database: Harmonizome dataset LINCS L1000 CMAP CRISPR Knockout Consensus Signatures
Description: tetraspanin 14.  (NCBI Entrez Gene Database, 81619)
Link: https://ncbi.nlm.nih.gov/gene/81619
Set type: gene perturbation
Association: gene-gene associations by differential expression of gene A following perturbation of gene B
Measurement: gene expression by L1000 assay

Increased expression (250):
SNCA, CXCL12, BBOX1, ARID4A, DLK1, S100A7, MAL, FABP1, PRKCA, SLC5A6, PEG3, PADI2, S100A8, ADD3, LGALS13, WT1, S100A9, DOK5, EFEMP1, CEMIP, ACAT2, LTF, RBM34, MSMO1, PPBP,
NSG1, MAT2B, RAB29, CDH1, PNMA2, PLGRKT, IDI1, PDE4B, TSNAX, RGS4, DNMT3A, MXRA7, DIPK1A, RPA3, FAM162A, RUVBL1, TMT1A, DIRAS3, TIMM22, RPP40, PIGP, NDUFB5, PRKAR2B, ATRAID, CRELD2,
GAP43, MAP2K5, PMP2, CDH3, SLC16A4, TCL1A, CBFB, PITX3, NT5E, THBS1, C1QBP, MMP9, MRPL19, CDH2, CCNG1, PHLDA1, ANK2, IMPDH2, GINS1, IFRD2, ATP6V1H, PLP1, NDN, MACIR, GUCY2C,
KRT5, SLC4A4, ARHGAP15, CETN2, TMEM255A, POLR2I, PRKD3, DYRK4, ASS1, TSPAN8, PITX1, MGMT, DCXR, ASH2L, SLC4A1, DPH5, SKP1, TNNT1, CD3D, TP53I3, ZBED8, HSD11B2, ATP5F1C, MRPL17, SNUPN,
EAPP, GRB7, CSTA, GDI2, CFI, THYN1, PCYOX1L, S100A10, CRIPT, P3H4, GPX7, SLC12A1, CIB1, JPT1, RCN2, ATOX1, LCN2, GABRP, C7, SIRT5, PSME1, CST7, ADAT1, PCK1, EIF4EBP1,
GTF2E1, HAUS4, SAMSN1, KRT15, FCGBP, LEFTY1, ARHGEF6, RPL26L1, EIF3F, TOR1AIP1, PLAT, IFT52, SRPX, SOX10, TOMM20, DAXX, COX4I1, BCHE, DDX50, ADK, TMEM38B, SV2A, CIAO2B, COLEC11, TDP1,
HAS2, TNNI1, SUPT3H, LCP1, PRKD1, HSBP1, TPM4, ALDOA, TCTN1, DLEU1, FABP7, DCHS1, XPO7, UFSP2, ILK, IARS2, NXT1, PCSK1N, ICAM3, SPCS1, MPC1, NHP2, HACD1, GPR65, HMGB2,
ABAT, HAMP, MEG3, ETFB, IL1RAP, DAZAP2, DHTKD1, RWDD2B, TREM1, KCNF1, MRPS33, LXN, MAB21L2, TSPAN3, F12, CAB39, NEFM, MDK, SURF1, ALDH3B1, MRPS11, CAST, ARPC5, SORBS3, ANKRD13C-DT,
GZMK, CCNA2, UBE2C, PSMD10, PKM, POLB, TNIP1, IGFBP3, JMJD6, LGALS3BP, CCKBR, KRT13, ISG20, GSTM3, CFDP1, ATP5PB, IL2RG, PRKCQ, VPREB1, RNASEH2A, LTA4H, GPA33, HMGCR, BDH2, MBOAT2,
SNX17, LCMT1, MAMLD1, STON1, QRSL1, PITPNC1, NUDT21, ZG16, CNIH3, TAF10, SET, PLK1, SORL1, SRPRB, HSPA8, MPV17, PI3, CDC123, TMEM50B, GABARAPL2, FAM216A, TRMT1L, ICAM2, SFRP1, GPR183

Decreased expression (249):
MAP7, TPSAB1, ALDH1A1, AKR1C3, IFI27, DAPK1, IFI44L, NEAT1, CADM1, CD40, NBPF10, XIC, USP7, AKR1C1, TM9SF3, BTBD3, SNRNP70, TGFBI, CPA3, MX1, CDK5RAP3, PHACTR2, AGR2, PMP22, TGM2,
AKR1C2, SETD5, CXCL10, ISG15, GPNMB, GNA11, SNX11, BRD4, QPCT, EFNB2, ACSL1, TENT5A, MFHAS1, CD163, COL15A1, BRD2, AKAP8L, PFKL, COL1A1, IFI6, EXPH5, KMT5B, SSX1, SPOCK1, NFATC3,
TMEM259, RNASE1, MCOLN1, FBLN1, TNFAIP2, CASP2, MAN2A1, YBX3, NXN, KLK11, COL4A2, HSPB8, VWF, OSR2, COL6A2, PILRB, SLIT2, GAREM1, CUX1, CPB1, KLF5, DOCK9, MED13, DYNLL1, DUSP5,
DDX3X, APOD, CAV1, SPON2, IGF2BP3, INSR, MGLL, GOLGA8A, CLEC2B, COL18A1, SLC38A1, IRF9, PLPP3, LUC7L3, PERP, SCARB2, RHOB, JUNB, MYRF, MTCL1, DACH1, ADGRF5, ATF7IP, SH3BP4, SPINK1,
MLPH, FGFR1, NOTCH2NLA, CAMKK2, DPT, AQP1, IRS1, EDRF1, SPAG9, MMP2, PLXNC1, AFF1, CASP10, COL4A5, CCNL2, SOX4, GPATCH8, HELLS, PCDH17, FGFR3, FRY, KIF5B, CPD, IGF2R, NOTCH2,
SPATS2L, ZBTB38, EIF4G1, SFTPC, ZKSCAN1, BAZ2A, CBX1, TARS1, MTUS1, RERE, RXRA, NIPBL, ARID1A, TUBB2A, DLG1, OAS3, APLP2, TIMP3, ENPP2, SRSF1, ZNF12, REV3L, KLF13, PPL, SMARCC2,
ARGLU1, F13A1, RHOBTB3, SHC1, CP, TYMP, PPFIA1, ABCG1, RRBP1, NAPA, IGHMBP2, SCGB1A1, RBPMS, CXCL9, PNISR, STC1, NDNF, FBLN2, DIO2, C1QB, TIMP1, SCGB2A2, SLTM, TBX3, STK25,
TPD52, HMOX1, PLCB3, SCGN, TRIB3, UBE2S, PPP1R15A, PGC, MAEA, LSR, CCDC86, SIK3, DST, CCNB1, AGAP1, UBA1, MT1E, AHCYL1, P4HB, RABEP2, TOB2, MMP1, SH3GLB2, TUFT1, SFTPB,
CLEC3B, GALNT7, TNS3, PROCR, PRKD2, GRIA2, SEC16A, FN1, GLA, TCIM, EFR3A, INPPL1, TBL1X, CNNM3, CHKA, MYO10, NPC1, HLA-B, GSTP1, ANKRD10, SBF1, EIF3B, TACSTD2, NCOR2, ZEB1,
U2AF2, CST3, HP, UBR4, PRKCZ, AKAP8, COPA, CALCOCO1, ANKRD17, NPIPA1, CEP350, ARID4B, UBAP2L, BAZ2B, ITPR3, P4HTM, SLC1A3, EGR1, TCF4, LUM, PLEKHM1, IDO1, DGS2, MAOA
